Gene set: Screening Discloses Involved Carcinogenesis GSE83520 1
Species: Homo sapiens
Database: Enrichr library RNAseq Automatic GEO Signatures Human
Study: GSE83520
Set type: genes differentially expressed between conditions of a GEO RNA-seq study

Up-regulated or higher (250):
AVPR1A, ACSF2, APOD, ANK2, SOX5, MYH15, ANGPTL1, SLC17A7, ACACB, DPT, C8orf88, RNASET2, HSPA8P16, NDRG2, DRC9, CDH16, RADIL, MAPK4, RUNX1T1, RPL7L1P9, NUGGC, KLK2, PODN, DLG2, FXYD1,
TCF7L1, EPHA3, FAHD2A, TEX47, AAK1, NCAM1, SYNDIG1, TMEM120B, MOB3B, ABCA10, RP11-529A4.4, RAP1GAP, SLC66A2, HTRA3, CHRDL1, MATN2, SNED1, TRMT9B, FTCDNL1, SLC1A7, CLSTN2, TLE1, RPS21P4, TFF3, CNTN1,
PID1, ARHGAP24, IGSF10, FLNC, MFAP4, SMOC2, PLSCR4, ATP2C2, ADAM22, CECR2, CLMN, FGF7, NWD1, LAMA2, COPZ2, STAB2, MRO, ARHGEF28, CDC14B, LAYN, KCND3, SVEP1, MRTFA, ZDHHC11B, SEMA3D,
LRP1B, GARNL3, FZD8, IHO1, PPP1R12B, ACKR3, RMDN1, IPCEF1, ZNF804B, GLI1, PLA2R1, PRKCE, SOD3, PELI2, RNF150, OSBPL6, GPM6A, DPP6, WNT11, SETBP1, SNTA1, MID1, SHANK2, ALG12, TPPP,
ADAM33, LRRIQ1, CRABP1, MPPED2, ZMAT4, CFAP47, ATP7B, OCA2, PFKFB1, PBX4, LYVE1, TSPAN2, RP11-482L11.1, FBLN5, WFS1, PRIMA1, FBLN1, LIFR, NMNAT3, LRRC7, KCND2, OSR1, PRKCQ, ABCA6, SYT9,
LDB3, ANO4, HIF3A, GARIN6, IFTAP, RP11-403F21.4, IGFBPL1, FOXP2, MAN1A2P1, CCL21, RASSF6, RYR2, EPHB1, NDNF, GLT8D2, WWOX, CYP17A1, AOX1, DDX25, WDR72, RASSF9, AKR1C2, CLCNKB, FER1L6, CNTN5,
LMOD1, FMOD, CSGALNACT1, WSCD2, ARHGAP6, CITED2, DNAAF1, AC009238.7, TBC1D4, PDE11A, HAP1, EPHA5, CABIN1, PAK3, ABRA, PLAC9, PPARGC1A, HNRNPCP6, RELN, RGS16, CPXM1, RGS8, UCHL5, PAPSS2, TC2N,
AC010886.2, KIT, PI16, RP11-317B3.2, FREM1, TMEM164, MAFB, LPAR1, DCN, PTN, AKR1C1, ADGRA3, ZHX3, AP000857.2, AGPAT4, FABP4, GDF10, HIC2, GHR, AC009237.17, DGLUCY, CFAP46, LRIG1, CYTH3, IP6K3,
TEAD4, ABCA9, SBF1, TMEM171, SLC5A8, PROX1, MTARC2, HSD17B3, TNXB, PRPS1, TNS1, LGI4, ASXL3, MT1F, MMRN1, DGKI, PCSK6, RPL6P7, FAAH, SLC6A16, CDKL1, PTPRQ, FERMT1, SGSM3, STARD13,
TNS3, VIT, ART4, FAHD2B, F10, HS6ST1, CDC42EP2, TFCP2L1, TNNT3, NUPR1, CWH43, ADH1B, NDRG4, HSD11B2, GPC3, GFRA1, SLC25A33, CTD-2265D6.2, ACKR2, SCARA5, FGF10, ANKS1B, LINGO2, PLCH1, ZFPM2

Down-regulated or lower (250):
ABCC3, ABCC6P1, ABCC6P2, AC084290.2, ADAMTS9, ADK, ADORA1, AGR2, AL365273.1, ALK, AMIGO2, ANKS6, APLP2, ARMCX3, ARMCX6, ARRDC2, ASCC3, ATAD2, ATP11A, ATP6V1B2, AUTS2, B3GAT1, BICD1, BMERB1, C19orf53,
CA1, CA11, CA13, CA3, CACFD1, CAPN3, CASTOR2, CCND1, CCND2, CD44, CDH3, CDKN2B, CHD4, CHPT1, CHST2, CITED1, CLDN1, CLIP4, CLTA, CMYA5, COL13A1, CORO2A, CRACDL, CSTPP1, CTSH,
DAB2IP, DHRS3, DIRAS3, DLG4, DOCK9, DPP4, DPY19L1, DUSP4, DUSP6, E2F1, ECE1, EFL1, ELMO2, ENC1, ENOPH1, ENTPD1, EPOR, EPS8, ERLIN1, ETV4, ETV5, FRMD3, GALE, GALNT12, GALNT7,
GANC, GFUS, GGCT, GJB3, GLRB, GLS2, GLT1D1, GOLT1A, GPR87, GPX4, GRB7, GSK3B, GXYLT2, HES6, HEY2, HIP1, HIPK2, HMGA2, HTT, ICAM5, IGF2BP2, IGF2R, IGSF8, IKZF2, IL13RA1,
ISCU, ISYNA1, ITPR2, JADE3, KCNK1, KCNK5, KCTD14, KIAA2013, KLHL2, LCA5, LDB1, LGALS3, LIMK1, LIPH, LMO3, LONRF2, LPAR5, LRP4, LRRK2, LSR, LYPLA2, MAGEF1, MAP2, MAP3K1, MAP4K4,
MAPK13, MBOAT7, MCM4, MCTP2, MEAF6, MED12L, MED13, MEGF9, MET, MPZL2, MRC2, MSN, MTCL3, MTHFD1L, MYEF2, NAB2, NACC1, NAE1, NCDN, NHSL2, NICOL1, NIPAL3, NOD1, NPC2, NPDC1,
NRCAM, NRIP1, ORMDL3, P4HA2, PAPSS1, PARP4, PCDH1, PCNX2, PDE5A, PGPEP1, PIK3R2, PKP4, PLAG1, PLCD3, PLEKHH3, PLXNB1, PNMA1, PON2, PPP5C, PROS1, PRR15, PRR36, PSD3, PTCHD4, QPCT,
RAB27A, RAB34, RAD23B, RAP1AP, RAPGEF3, RAPGEF5, REST, RGL3, RMI2, RNF145, RNF24, RP1-161N10.1, RP11-108A14.2, RP3-403A15.5, RPL7L1P12, RPRD1A, RPSAP52, RTL4, RXRG, RYR1, SAMD1, SCARB2, SDC4, SEMA3F, SERINC2,
SERPINA1, SH2D4A, SHISA5, SHROOM1, SHROOM4, SIPA1L2, SLC12A2, SLC16A4, SLC17A5, SLC22A31, SLC35H1, SMARCA4, SPATS2, SPINT1, SPTBN2, SRCIN1, SSH3, ST3GAL5, STK32A, SYTL1, TANK, TENM1, TESC, TGFA, TIAM1,
TIMP1, TMEM41A, TMEM87B, TMT1B, TNIK, TPD52L1, TRPC5, TRPC5OS, TTC39A, TUSC3, UBE2I, UBE2QL1, UBTD1, WDR26, WNT3, XKRX, XPR1, ZBTB33, ZCCHC12, ZDHHC20, ZFP69B, ZHX2, ZMAT3, ZNF217, ZNF233
